Gene list: CRCGN016_MCF10A.TP53.M_24H:D10
Species: Homo sapiens
Database: Harmonizome dataset Carcinogenome Chemical Perturbation Carcinogenicity Signatures
Description: rosi with tphp perturbation at 24 h in MCF10A.TP53.M (Carcinogenome)
Set type: small molecule perturbation
Association: gene-small molecule perturbation associations by differential expression of gene following small molecule perturbation
Measurement: gene expression by L1000 assay

Increased expression (20):
E2F2, STAMBP, GPATCH8, DENND2D, ABCF1, DPH2, HERC6, SCYL3, ZBED5, SESN1, BACE2, SLC25A13, PHKA1, PUM1, PLCB3, SKIC2, ALG11, POMGNT1, TSNAX, ZW10

Decreased expression (39):
CCDC86, STXBP2, COTL1, ITGAE, TCTA, YME1L1, NLRP4, HMG20B, P2RX5, SGK1, SCYL2, KITLG, FPGS, LMAN1, KDM3A, DAND5, B3GNT2, PIH1D1, GNA13, FRS2, KCTD20, EXOC5, HACD3, TWSG1, WAC,
ALDH7A1, STAM, MAPK1, AFF4, COG7, ABHD17B, LOC128966601, RGPD2, CLIC4, AGPS, BAX, RASAL2, RCAN3, IQGAP1
